Gene list: Rhoa G17V Peripheral Lymphoma GSE83918 2
Species: Mus musculus
Database: Enrichr library RNAseq Automatic GEO Signatures Mouse
Study: GSE83918
Set type: genes differentially expressed between conditions of a GEO RNA-seq study

Up-regulated or higher (250):
1600014C10Rik, 4921524J17Rik, Adprm, AI467606, Angptl2, Aplp1, Areg, Arf4, Arhgap25, Arl8a, Arnt2, Arpc1b, Arpc2, Arrdc1, Arsb, Aspscr1, B3gnt2, B4galnt1, Batf, Bcl10, Bcl2a1d, Bhlhe41, Bmyc, Btbd19, Capza1-ps1,
Capzb, Casp4, Ccdc28b, Ccl3, Ccl4, Ccl5, Ccpg1, Ccr2, Ccr8, Cd3e, Cd69, Cdk2ap2, Cebpb, Chrnb1, Chst12, Crtc2, Ctla4, Cxcl2, Cyba, Cybb, Dhrs7, Dusp1, Echdc2, Eea1, Efhd2,
Egr1, Eif1, Elovl1, Entrep3, Eomes, Faap20, Fam3b, Fasl, Fkbp1a, Flot2, Fos, Foxp3, Fsd1, Fxyd5, Gadd45b, Rgs16, Gimap1, Gimap3, Gimap5, Gimap6, Gimap7, Gimap8, Glmp, Gltp, GM10160,
Gm10231, Gm10359, Gm11914, Gm12671, Gm13772, Gm14434, Gm29013, Gm527, Gm6158, Gnai2, Gnptg, Gpr68, Gprc5a, Gpsm3, Gsdmd, Gzmb, H2-D1, H2-K1, H2-M3, H2-Q5, H2-Q6, H2-Q7, H2-T23, Herpud2, Hif1a,
Ica1l, Ier2, Ier5, Ifng, Il21, Il27ra, Il2rg, Inpp5b, Irf2, Itgb8, Jak3, Jun, Junb, Jund, Kif5c, Klrb1f, Lag3, Lamtor4, Laptm5, Lars2, Lif, Limd2, Lime1, Lsp1, Ltb,
Lypla2, Maf, Map6, Mapkapk3, Mapre3, Lpcat4, Med15, Mif4gd, Mmd, Msn, Myo1f, Ndfip1, Nfkb2, Nfkbia, Nkg7, Nrbp2, Nt5e, Pbxip1, Pfn1, Phyh, Plekhb2, Plk3, Plp2, Plscr1, Pmaip1,
Pnrc1, Polr2e, Ppp1r18, Ppp3cc, Prkar1a, Prmt2, Prr13, Prr15, Psenen-ps, Psmb9, Ptpn1, Rab4b, Rab7, Rarg, Rbx1-ps, Rela, Relb, Rhof, Rhog, Rinl, Rnasek, Zfp36, Rnh1, Rpl10-ps1, Rps3a2,
Rps3a3, Rpsa-ps10, S100a10, S100a11, Samsn1, Sccpdh, Sdcbp2, Selenow, Sh3bgrl3, Shisa5, Sigirr, Sirt2, Slc24a3, Slc50a1, Slc61a1, Slfn2, Sntb1, Snx2, Snx20, Sp100, Speer1k, Sprr1a, Srgn, Sri, Stat1,
Stat2, Sting1, Stk17b, Stx4a, Syt11, Tagap, Tagln2, Tap1, Tapbp, Tapbpl, Tbc1d10c, Tbc1d14, Tbc1d30, Tcp11l2, Tes, Tigit, Tjp2, Tmem123, Tmem50a, Tmsb4x, Tnfaip3, Tnfrsf18, Tnfrsf1b, Tnfrsf4, Tnfrsf9,
Tox, Tpp1, Trac, Traf1, Trbj1-2, Trbj1-3, Trbv26, Trex1, Trim46, Trim62, Trim8, Tsc22d3, Tulp1, Twsg1, Ubb, Vsig10, Vwde, Wbp2, Wls, Ybx3, Yipf3, Ypel3, Zbp1, Zc3h12d, Zfp36l1

Down-regulated or lower (250):
Ipo5, H3c6, Ptpn14, Asb17, Cdc42ep4, Gm2223, Gm17936, Abcb6, Actn1, Setd7, Tnxb, H4c12, Zc3h7b, H2bc18, Podxl, Pfas, Polq, Gm13899, Tspan33, Rps8, Gm12112, Gm42957, H1f4, Mms22l, Gm14780,
H2bc7, D430041D05Rik, L2hgdh, H1f1, Polh, Zgrf1, Abl2, H3c2, Rrm1, Gm19104, Supt16, Gm13331, Nup205, Pa2g4, Specc1, Nedd4, Rpl15-ps2, Fem1b, Ca1, H1f2, Gpr150, H3c8, H4c11, Chd4, Rc3h1,
H4c1, Atp11c, Art4, Kpnb1, Rps12, Trim10, Bard1, H2bc15, Trim17, Gm7707, Tfrc, Ino80, Btaf1, H4c16, Ark2n, Ahctf1, Pole, H4c4, Slfn14, Gm2310, Ccdc107, Clspn, Slc2a4, Alms1, Thy1,
Top2a, Pip4k2b, Ranbp2, Ckap5, Nucks1, Sbf2, Tmcc2, Ank1, Sh3tc2, Pabpc4, Rpia, Kif1c, Rsph4a, Mvb12b, H4c18, Ddx23, Wdr76, H3c3, Spta1, Gm9938, Hmgcs2, Marf1, Tmem87a, Plin4, Ncapd2,
Trim58, Mageb16, H3c15, Usp34, H4c3, Rpl28, Gm19125, H2bc11, H2bc14, H3c7, Dmtn, Gm28900, Inhca, Slc4a1, Xpo7, Slurp1, H2bc6, H3c1, Cbx5, Nsd2, H2ac18, Mmrn1, GM28285, Mars2, Uhrf1,
Gm28438, H2bc4, Paqr9, Gm43850, H4c8, Ubxn7, Anp32a, Kif14, H2ac11, Lyl1, Cd24a, Hba-a1, H2bc8, H2ac22, Creb5, Focad, Pakap, Foxo3, H4c2, Usp9x, Knl1, H3c11, H2ac13, H2ac20, Klhl9,
Tkt, Birc6, H2bc9, Smg1, Mfsd2b, H2bc22, Exoc3l4, Cenpb, Mib1, Gm12192, Tatdn2, N4bp2, Bex4, Slc25a37, Zscan25, Zkscan1, H2ac10, H3c13, Vps13d, Adcy6, H1f5, Atxn1l, Rplp0, Diaph3, Slc30a10,
H4c6, Tcf20, H1f3, Tnfrsf19, Rbm15, Sp1, H2bc3, Gm42927, Topbp1, Aqp1, Tnpo1, Tcf12, Tmem72, Tbc1d13, H2bc12, F930017D23Rik, Rhag, Ca2, Dbf4, H2ac15, Slc22a3, Syde1, Agtr1a, Rlim, C2cd4a,
Psme4, Sptb, Gm8325, Cenpe, Or1i2, Ermap, Ncapg2, Mtf2, Sdc1, H2ac19, Tubb1, Atic, Folr1, Btnl10, Nup155, H3c10, Atad5, Zfp644, Ugt8a, Pola1, H2ac4, Clasp2, Ipo7, Or10z1, H4c14,
Cux1, H3c4, Dmxl1, Usp49, Mki67, Cldn13, Rpl8, Chmp4b, E2f2, Gm18306, Rpl5, Csnk2a1, Elfn2, Ephb2, Usp24, Tubb5, Tal1, Smim1, Alg10, Kel, Lrpprc, H2bc13, Xrcc6, Gm17213, Aspm
